Organism: Homo sapiens
Source: Harmonizome dataset LINCS L1000 CMAP Signatures of Differentially Expressed Genes for Small Molecules
Set type: small molecule perturbation
Association: gene-small molecule associations by differential expression of gene following small molecule perturbation
Measurement: gene expression by L1000 assay

Increased expression (55):
- 1060P11.3
- ABAT (4-aminobutyrate aminotransferase)
- ABCB6 (ATP binding cassette subfamily B member 6 (LAN blood group))
- AKAP8L (A-kinase anchoring protein 8 like)
- AKR1C2 (aldo-keto reductase family 1 member C2)
- APOA1 (apolipoprotein A1)
- BAG2 (BAG cochaperone 2)
- CALD1 (caldesmon 1)
- CCND2 (cyclin D2)
- CES1 (carboxylesterase 1)
- CKB (creatine kinase B)
- COL11A1 (collagen type XI alpha 1 chain)
- COL9A3 (collagen type IX alpha 3 chain)
- CXCL8 (C-X-C motif chemokine ligand 8)
- ELOVL5 (ELOVL fatty acid elongase 5)
- ENO2 (enolase 2)
- EPHB2 (EPH receptor B2)
- EXOSC4 (exosome component 4)
- G6PD (glucose-6-phosphate dehydrogenase)
- GARRE1 (granule associated Rac and RHOG effector 1)
- GCLM (glutamate-cysteine ligase modifier subunit)
- GPX3 (glutathione peroxidase 3)
- HES1 (hes family bHLH transcription factor 1)
- HTATIP2 (HIV-1 Tat interactive protein 2)
- IGKC (immunoglobulin kappa constant)
- IRS2 (insulin receptor substrate 2)
- KANK1 (KN motif and ankyrin repeat domains 1)
- KIAA0485
- KIF14 (kinesin family member 14)
- KLHL21 (kelch like family member 21)
- LEF1 (lymphoid enhancer binding factor 1)
- LGALS1 (galectin 1)
- MAFB (MAF bZIP transcription factor B)
- MFAP5 (microfibril associated protein 5)
- MSX1 (msh homeobox 1)
- MT1E (metallothionein 1E)
- MT1F (metallothionein 1F)
- MT1G (metallothionein 1G)
- MT1H (metallothionein 1H)
- MT1HL1 (metallothionein 1H like 1)
- PIN1 (peptidylprolyl cis/trans isomerase, NIMA-interacting 1)
- PLA2G2A (phospholipase A2 group IIA)
- PRDX2 (peroxiredoxin 2)
- PTPRF (protein tyrosine phosphatase receptor type F)
- RAB27A (RAB27A, member RAS oncogene family)
- RBKS (ribokinase)
- SCP2 (sterol carrier protein 2)
- SERPINI1 (serpin family I member 1)
- SLC25A37 (solute carrier family 25 member 37)
- SLC39A8 (solute carrier family 39 member 8)
- SORD (sorbitol dehydrogenase)
- SOX9 (SRY-box transcription factor 9)
- TSC22D1 (TSC22 domain family member 1)
- TXNRD1 (thioredoxin reductase 1)
- ZW10 (zw10 kinetochore protein)

Decreased expression (57):
- ALOX5 (arachidonate 5-lipoxygenase)
- ANXA10 (annexin A10)
- ARL4C (ARF like GTPase 4C)
- ASCL1 (achaete-scute family bHLH transcription factor 1)
- BGN (biglycan)
- CALML3 (calmodulin like 3)
- CD200 (CD200 molecule)
- CFH (complement factor H)
- CGA (glycoprotein hormones, alpha polypeptide)
- CHAC1 (ChaC glutathione specific gamma-glutamylcyclotransferase 1)
- CLEC10A (C-type lectin domain containing 10A)
- CLEC2B (C-type lectin domain family 2 member B)
- COL3A1 (collagen type III alpha 1 chain)
- CORO1A (coronin 1A)
- CRYBG1 (crystallin beta-gamma domain containing 1)
- CX3CR1 (C-X3-C motif chemokine receptor 1)
- DAPK1 (death associated protein kinase 1)
- DDX3Y (DEAD-box helicase 3 Y-linked)
- DENND1B (DENN domain containing 1B)
- DLK1 (delta like non-canonical Notch ligand 1)
- EFHD1 (EF-hand domain family member D1)
- ENG (endoglin)
- ETS1 (ETS proto-oncogene 1, transcription factor)
- FBXO21 (F-box protein 21)
- FCER1A (Fc epsilon receptor Ia)
- FST (follistatin)
- GATA3 (GATA binding protein 3)
- GUCY1A1 (guanylate cyclase 1 soluble subunit alpha 1)
- HOXB2 (homeobox B2)
- HPGD (15-hydroxyprostaglandin dehydrogenase)
- MEIS2 (Meis homeobox 2)
- NPTX2 (neuronal pentraxin 2)
- PADI2 (peptidyl arginine deiminase 2)
- PECAM1 (platelet and endothelial cell adhesion molecule 1)
- PERP (p53 apoptosis effector related to PMP22)
- PPP2R3A (protein phosphatase 2 regulatory subunit B''alpha)
- PTPRE (protein tyrosine phosphatase receptor type E)
- PYCARD (PYD and CARD domain containing)
- RAB11FIP1 (RAB11 family interacting protein 1)
- RGS2 (regulator of G protein signaling 2)
- S100A8 (S100 calcium binding protein A8)
- SHB (SH2 domain containing adaptor protein B)
- SNX7 (sorting nexin 7)
- SULF1 (sulfatase 1)
- TACSTD2 (tumor associated calcium signal transducer 2)
- TFAP2A (transcription factor AP-2 alpha)
- TFPI2 (tissue factor pathway inhibitor 2)
- THBS2 (thrombospondin 2)
- TMEM45A (transmembrane protein 45A)
- TMSB15B (thymosin beta 15B)
- TYRP1 (tyrosinase related protein 1)
- USP13 (ubiquitin specific peptidase 13)
- VASH1 (vasohibin 1)
- VSIG4 (V-set and immunoglobulin domain containing 4)
- YWHAE (tyrosine 3-monooxygenase/tryptophan 5-monooxygenase activation protein epsilon)
- ZFP36 (ZFP36 zinc finger CCCH-type)
- ZNF264 (zinc finger protein 264)

Set: BRD-A73741725_-666_HEPG2_6.0_h_10.0_um
